Methylatropine
Homo sapiens, Enrichr library LINCS L1000 Chem Pert Consensus Sigs

Set type: genes differentially expressed after treatment with a drug or compound
Resource: https://maayanlab.cloud/sigcom-lincs/#/Download

Up-regulated or higher (247):
ADCY2, ADD3, AKR7A2, ANPEP, ARGLU1, ARHGEF3, ARMC9, ARMCX2, ATAD2, BBOX1, BCHE, BCLAF1, BEX1, BHLHE41, BTG3, C1QB, C4BPB, CALD1, CAST, CBS, CCN1, CCN2, CCNB1, CCT8, CD14,
CD1E, CD55, CD9, CDC25B, CDC42, CDC42EP3, CDH2, CDK5RAP3, CEMIP, CEP55, CHI3L1, CHN1, CITED2, COL11A1, COL1A2, COL4A3, COL6A3, COL8A1, CORO1C, COTL1, CP, CPS1, CREB3L2, CRK, CRYAB,
CRYBG3, CSGALNACT1, CSRP2, CTSZ, CX3CR1, CXCL1, DDAH1, DDX3X, DEGS1, DHRS2, DHRS9, DIO1, DIPK1A, DPYD, DUOX2, DUSP1, DYNLT1, EBNA1BP2, EDNRB, EFHC1, EFHD2, EHD3, EIF3H, EIF4E2, ELF5,
EML4, EPB41L2, ETF1, ETV1, EVI2A, EXOC5, F2RL1, FAM13A, FBXO21, FCGBP, FCGR2B, FCGR2C, FGG, FPR1, FSD1, FST, FTO, FZD6, GABRE, GABRP, GBP1, GBP2, GLIPR1, GOLGA8A, GPM6A,
GSDME, HGF, HLF, HMG20B, HNRNPA0, HOXB6, HSPA6, ID1, ID4, IFT57, IGF2BP3, IGFBP1, IL15, KCNJ16, KCNN2, KIF20A, KIT, KPNA2, KRT15, KRT17, KRT7, LMAN1, LPAR6, LRRC17, LTF,
LY6E, LY96, MAFB, MAGEA1, MAGEA12, MAGEA3, MAGEA6, MATN2, MCL1, MFSD12, MMP16, MNS1, MPPED2, MRPL3, MSLN, MST1, MUC16, MUC4, MUC5B, MYOF, NAV2, NBEA, NELL2, NID2, NLGN4X,
NOTCH2, NR2F1, NR4A2, NREP, NTRK2, NUP93, NUPR1, OSBPL3, OXTR, PAEP, PAN2, PBX3, PDGFRA, PDK4, PEG10, PHF10, PHKA1, PIMREG, PIP, PLAT, PLCB1, PLK1, PODXL, POGLUT2, POP5,
PRKCA, PRKX, PSME4, PSMG1, PTN, PTP4A2, PTX3, RAB5C, RAN, RAP2B, RBBP8, RCAN1, RGCC, RGS4, RIN2, RNASET2, RPF1, RRAS2, RSL1D1, S100A9, SAA4, SCG3, SCG5, SCGB1D2, SCGB2A2,
SEC24D, SEMA3A, SFPQ, SFRP1, SGCB, SGK1, SGPP1, SLC26A4, SLC2A3, SLCO1B3, SNRPA1, SPA17, SRD5A1, SRGN, SRSF6, SSX1, STON1, STUB1, SUCLG2, SUN1, TAF9B, TCN1, TENM1, TFAP2C, TIMP2,
TLR4, TM4SF1, TMEM14A, TMEM45A, TMPRSS3, TOB1, TOMM34, TPO, TRIM29, TRPS1, TSHR, UBQLN2, UST, VNN1, VPS28, WDR19, WDR6, WT1, XPNPEP1, YWHAE, ZMYND11, ZNF331

Down-regulated or lower (245):
ABCA8, ABCB1, ABCB6, ACKR1, ACKR3, ACTA2, ADAMTS1, ADH1B, ADIRF, AGR2, AGTR1, AKR1C1, AKR1C2, AKR1C3, ALDH1A3, ALDH2, ALDH3A1, AMACR, AMIGO2, AOC3, APOD, AQP1, AREG, ASPN, ATP5MF,
ATP6AP1, ATP6V1G1, BCL11A, C1R, C1S, CBFA2T3, CCL19, CCL21, CCND2, CD2, CD34, CD52, CD93, CEACAM5, CEACAM6, CEP57, CHRDL1, CIDEC, CLCA1, CLCN3, CLTB, CLU, COCH, COL15A1, COL2A1,
COMP, CRIP2, CRISPLD2, CST3, CST7, CXCL12, CXCL13, CYB561, CYB5A, CYB5R1, CYP1B1, CYP26B1, DBN1, DDIT4, DES, DFFB, DHCR7, DKK3, DLC1, DMTN, DNAJA3, DNAJC12, DSG2, DSTN, DYNC1H1,
ECM1, ECM2, EIF1AY, ELN, ELOVL5, ENPP2, ENPP4, EPB41L3, EPCAM, EPHB2, EPHX1, ERG, FBN2, FGFR1, FKBP11, FLT3, FMOD, FRZB, FUCA1, FXYD3, G0S2, GALC, GALNT7, GLS, GNA11,
GPI, GPX3, GRHL2, GUCY1A1, GULP1, GZMB, HDHD5, HILPDA, HLA-B, HLA-DQA1, HMOX2, HNRNPL, HPGD, HSPG2, HTATIP2, IFI27, IFI44L, IFI6, IFITM1, IGFBP5, IL13RA2, IL32, IL6R, IRF7, IRF8,
ISG20, ISOC1, ITGAE, ITM2A, JAG2, JCAD, JUP, KANK2, KCNS3, KDM5D, KIF5C, KRT19, LGALS1, LGALS3BP, LHFPL6, LMO2, LPAR1, LSM5, LUM, MALL, MAP2K5, MAP7, MCAM, MDK, MEP1A,
MFAP4, MGP, MGRN1, MID1IP1, MMP9, MN1, MOXD1, MPHOSPH8, MRPS16, MSX1, MX1, MYH11, NDUFA3, NDUFA8, NDUFS1, NEDD9, NFAT5, NFE2L1, NKG7, NOL3, NPEPL1, NPY, NPY1R, NRCAM, NRN1,
P4HA1, P4HB, PAM16, PCK1, PDGFRB, PIP5K1B, PLA1A, PLA2G2A, PLA2G4C, PLN, PMEPA1, POLE3, POLR2I, PRF1, PRKCQ, PRSS3, PSAP, PTCH1, PTGDS, PTGIS, RBP1, REEP1, REEP5, RET, RHOD,
RNASE1, RNH1, RPA1, RPN2, RPS4Y1, RRAGD, RSAD2, RUBCNL, RXRA, SEL1L3, SELENOP, SEMA3C, SERPINA3, SFN, SFRP4, SKI, SLC22A5, SLC26A2, SMAD1, SMAD7, SMTN, SOD3, SORBS1, SPARCL1, SPINK2,
SPINT2, SST, STK39, STOM, STT3A, TAC1, TARP, THBS4, TNS1, TNXB, TPD52L1, TPSAB1, TRH, TRIP6, TSPAN13, TSPAN8, UBN1, UCHL1, UQCRQ, ZMYM2
